# BRD-K58214070_N-{3-[(2-Chloro-acetyl)-(4-nitro-phenyl)-amino]-propyl}-2,2,2-trifluoro-acetamide_HA1E_6.0_h_10.0_um

Organism: Homo sapiens
Source: Harmonizome dataset LINCS L1000 CMAP Signatures of Differentially Expressed Genes for Small Molecules
Set type: small molecule perturbation
Association: gene-small molecule associations by differential expression of gene following small molecule perturbation
Measurement: gene expression by L1000 assay

Increased expression (153):
TSC22D3, SERPING1, COL9A3, KDM7A, DNAJB9, CDKN1C, BAG3, STC1, NFIL3, RHOB, RNMT, NEAT1, MT1X, AKR1B10, MAFF, GAB2, DUSP5, UGDH, DDIT4, TENT5A, CDKN1A, SULT1A1, NLGN4X, IFRD1, PELI1,
KLF2, P4HA2, IER2, IER3, TRA2A, ISG20, ACKR3, MT1M, DDIT3, ANKRD11, HILPDA, DUSP2, TESK1, HSP90AB1, SAT1, DMTF1, PLOD2, NDRG1, PMAIP1, TAB2, HERPUD1, LDLR, DNAJB1, KLF4, ZFAND5,
TOB1, GDF15, SERTAD2, GEM, PPP1R15A, RRAD, AKR1C2, PER1, COBL, HSPA8, PKD1P1, ENO2, HLA-DQA1, MAP4K4, MEF2A, RIOK3, CTH, HMOX1, ANKRD12, ABHD4, BHLHE40, TSC22D1, PCSK5, NR4A1, JUNB,
VEGFA, MSX1, NCOA3, BTG1, CHMP1B, GADD45B, NUP58, EGR1, NOTCH2NLA, OGA, WSB1, BNIP3, EEF1A2, TUBB2A, UCP2, JUND, NPC1, NR4A2, HK2, HSPH1, CXCL8, GLA, CNOT4, KLHL21, ATF3,
SIK1, SCD, CEBPB, FOS, HSPA1A, ZC3HAV1, GRB10, ZFP36, ADM, IL6, BRD2, KLF6, SLC2A3, MXI1, CFD, ARC, CES1, PFKFB3, MUC5B, KIF14, LGALS8, SPAG9, ITM2A, ERO1A, MKNK2,
MLLT11, DNAJB4, CD55, IGFBP2, P4HA1, ENPP1, 1060P11.3, DUSP1, BNIP3L, TNFAIP3, RRAGD, TSPYL2, MAP1LC3B, KDM3A, CITED2, COL6A2, FOSB, INSIG1, HSPA6, CCNL1, AKR1C1, ZNF395, EGR3, PMP22, SLC19A2,
BAMBI, JUN, SLC25A36

Decreased expression (86):
TNFRSF11B, AHR, MREG, ZBED5, PAIP1, CHMP6, MRPS12, ZBTB18, NXN, BANK1, GINS1, POU2AF1, TLE1, GSPT2, RPS4Y1, CRYBG1, SPINK2, EDN1, DACH1, POP5, AMD1, COA3, DLD, MRPS16, GRWD1,
MTCL1, TRAPPC4, S100A7, NOP16, HPGD, POLR2L, PCNA, MRPL15, LGR4, DKK3, HOXA10, NPY, POSTN, POLR3K, POLE2, ACP3, PCP4, EEF1E1, EMP1, HOPX, PSPH, PNN, BEX1, TYRP1, QPCT,
PRSS3, ENPP2, CD24, UMPS, CCNA2, TM4SF1, HPF1, CD59, AASDHPPT, NETO2, S100A8, NREP, IMP3, ARL6IP5, AGTR1, SELENOT, FZD7, CCNF, PRPF4, SACM1L, ADO, KLHL9, ST6GAL1, FEN1, THY1,
COL4A3, ANXA3, THBS1, OLFM4, SPTSSA, UQCRFS1, DKK1, LSM6, GJA1, HOXA5, HNRNPA0
